Organism: Mus musculus
Source: Enrichr library Ligand Perturbations from GEO
Set type: genes differentially expressed after treatment with a ligand
Resource: http://www.ncbi.nlm.nih.gov/geo/

Up-regulated or higher (287):
2310022B05Rik, 2510009E07Rik, Bkgd, Abhd10, Acox3, Adcy1, Adhfe1, Agap1, Agrp, Agtrap, Ahcyl2, Anp32e, Arf3, Arhgap23, Armcx5, Arnt2, Arrdc4, Atat1, Atosa, Atp1b2, Bcl11a, Bcl11b, Bcl9, Bud13, C87436,
Cacng3, Caln1, Camta2, Carhsp1, Carmil2, Cartpt, Ccnt1, Ccser2, Cd47, Cdh13, Cdk16, Cds2, Celf4, Chi3l1, Chst8, Cirbp, Clip4, Cmbl, Coa5, Cplx2, Cpne4, Cpsf2, Crkl, Ctdspl, Cux1,
Cyth2, D5Ertd579e, Dbp, Dbpht2, Dcaf5, Dcaf7, Dclk2, Ddah1, Ddc, Dlgap3, Dlx2, Dnajc27, Doc2b, Dpysl5, Drc8, Dusp8, Dynll2, Dyrk1b, Eef2, Efr3a, Egr1, Eif2ak2, Eif3b, Eif4e, Eif4g2,
Elavl4, Epb41l1, Etf1, Extl3, Fabp7, Fam107b, Fam168b, Fam185a, Fam53c, Fastkd3, Fbxo16, Fgf9, Fos, Frmd6, Frs2, Fscn1, Furin, Fus, Gabarapl2, Gabrb1, Gas2l1, Gh, Ghrh, H3f5, Gm5643,
Gna13, Gnao1, Gng4, Gpm6b, Gpr176, Gse1, Gstt3, Hcrt, Hmgn5, Hpcal4, Hpgds, Hspb6, Htr1a, Hus1, Ifit3, Igfbp5, Insyn2b, Ipmk, Iqsec3, Jazf1, Jph3, Katnal1, Kcnip4, Kcnk3, Kctd12,
Kif5a, Kif5c, Kifc2, Klc2, Klf13, Klf5, Klf9, Klhdc10, Kpna3, Krt12, Krt222, Laptm5, Loricrin, Lxn, Lzts2, Madd, Maea, Mafg, Marco, Mast2, Mc3r, Mecp2, Med16, Mgll, Mgrn1,
Moap1, Mrps15, Mtf1, Mtfr1l, Myrip, Ncald, Ndrg2, Ndrg4, Necab2, Net1, Niban2, Nploc4, Nrarp, Nrip3, Nudt11, Ogfrl1, Oser1, Otud6b, P2ry12, Pak1, Pals1, Papss1, Parva, Patl1, Pcid2,
Pcyt1b, Pebp4, Peli3, Phactr4, Phf23, Pip4k2c, Pitpnm2, Pla2g12a, Plekhf1, Plpp3, Pmch, Polr3k, Ppp1r9b, Prkab2, Prkcb, Prkcd, Prkce, Prl, Prrc2b, Psmc6, Psme3, Pxylp1, R3hdm2, Rab36, Rab3b,
Rab6b, Rap1gap2, Rasal1, Rasl10b, Rbfox3, Rbm11, Rbm3, Rbm43, Rbsn, Rcan3, Rgma, Rgs7bp, Rgs8, Rhou, Rnf44, Rora, Rph3a, Rraga, Rtl6, S100a8, S100a9, Saa1, Samd4b, Satb1, Sbk1,
Scarf2, Sdf4, Sertad4, Setd5, Sgk1, Sgsm2, Sh3gl2, Sipa1l1, Slc25a12, Slc25a36, Slc29a4, Slc30a9, Slc35b4, Slc6a15, Slc7a11, Slc9a1, Smg5, Smyd3, Snx3, Sox5, Spata2l, Spock2, Srf, Sspn, Ssx2ip,
Stk3, Stradb, Strn3, Syn1, Sytl4, Tab3, Tgfbrap1, Tiam1, Tmem201, Tmem65, Tnfaip1, Tom1, Tpcn1, Tpm3, Traf3, Trp53inp2, Tsnax, Usp2, Utp4, Vamp4, Vapa, Wdr18, Wfdc2, Xkr8, Xpr1,
Zc3h13, Zc3h15, Zeb1, Zfhx2, Zfp239, Zfp281, Zfp362, Zfp90, Zmat4, Zmiz1, Zmiz2, Zfp46

Down-regulated or lower (313):
Fmc1, Ecrg4, Pex39, Mettl28, Abcb6, Abhd16a, Acot8, Adcy4, Adgrl4, Adprs, Ahsa1, Aif1l, Aip, Akap12, Alcam, Alk, Alkbh2, Anln, Anxa2, Ap2a2, Apod, App, Arap3, Arglu1, Arhgap29,
Atpsckmt, B9d1, C1qa, C4b, Ca14, Cavin3, Ccdc107, Ccdc12, Ccdc28b, Ccn2, Cd59a, Cd59b, Cd82, Cdyl, Cela1, Cenatac, Cenpa, Chordc1, Chrac1, Chrd, Cibar2, Cldn11, Clec2d, Clstn3, Cmtr1,
Cnih4, Cnp, Coa4, Commd4, Commd6, Cox7a1, Cracr2b, Crocc, Cryab, Ctsh, D130043K22Rik, Mydgf, Dalrd3, Dcn, Dctpp1, Ddr1, Ddx3y, Derl2, Dgcr8, Dock4, Dpm2, Dtymk, Dync1h1, Dync2i1, Enpp2,
Erdr1x, Erich5, Esam, Evi2a, Exosc5, Fa2h, Fam180a, Fbxl9, Fcgr1, Fcrl2, Flt1, Foxs1, Fxyd5, Fzd4, Gal3st1, Gbx2, Gjc2, Gjd3, Gm5512, Gng11, Gng8, Gorasp1, Gpld1, Gpn2, Gpr108,
Gpr151, Gpr83, Gprasp1, Gtf2h3, Gtpbp6, H2-Ab1, H2ac15, H2ac20, H4c12, H4c8, H4c9, Hapln2, Hdhd5, Herc2, Hhatl, H2ac10, H4c18, Hmgcs2, Hsd3b2, Hsd3b7, Hspb1, Hspe1, Htra1, Icam2, Id3,
Ifi27l2a, Ifitm3, Ift43, Igfbp7, Il11ra1, Inf2, Insc, Insl6, Isg15, Josd2, Kcnk13, Kcp, Kdm6a, Kiss1, Klk6, Krt14, Krt17, Lrig1, Lrrc8a, Ly6c1, Ly6a, Lyz1, Lyz2, Mal, Map2,
Mcph1, Megf10, Mgarp, Mgp, Misp, Mog, Mppe1, Mpv17l2, Mrpl15, Mrpl40, Mrpl55, Mrps24, Mthfd1, Mtx1, N4bp2, Ndrg1, Ndufb10, Nmral1, Nod1, Nrcam, Nrn1, Nrxn3, Nudt5, Ociad2, Ogn,
Olfml2b, Opalin, Otx2, Oxld1, Pald1, Pamr1, Papola, Pcbd1, Pcdh7, Pdgfra, Pdia4, Pdlim1, Pdss1, Pex16, Pex5l, Pglyrp1, Phldb1, Plac9, Plekha5, Plpp5, Plxnb3, Pmm1, Pnmt, Polb, Pop1,
Ppcdc, Ppie, Ppp1r14a, Ppp4c, Pradc1, Prf1, Prok2, Prss8, Psmb5, Ptgds, Ptpn18, Ptprd, Pvalb, Rangrf, Rasl12, Rbp1, Reln, Rgs5, Rhbdl2, Robo1, Rpl13a, Rpp21, S100a11, S100a13, S100a6,
S1pr5, Sat1, Scn1a, Scrg1, Sel1l2, Selenbp1, Serping1, Sirt7, Slc12a2, Slc1a4, Slc25a19, Slc25a38, Slc2a1, Slc38a5, Slc44a1, Slc50a1, Slc6a13, Slco1c1, Sln, Smagp, Smarcd2, Snd1, Snhg11, Snora65, Snx21,
Sox8, Sphk1, Spon2, Spp1, Spsb3, Srpk3, Srrm2, St8sia5, Stard3nl, Stt3b, Sult1a1, Svbp, TAZ, Taldo1, Tenm4, Thap7, Tial1, Tlcd3a, Tlnrd1, Tm2d2, Tm2d3, Tmbim1, Tmed3, Tmem121, Tmem125,
Tmem132a, Tmem14c, Tmem160, Tmem192, Tmem234, Tmem256, Tmem278, Tmem51, Tnfrsf12a, Tnpo2, Tpr, Tprn, Tra2a, Trf, Trmu, Tspan2, Ttc4, Tusc2, Twf2, Uba7, Ubr1, Ubtf, Ugt8a, Vgf, Vip,
Vstm4, Vtn, Wdr45, Wdr6, Wfdc1, Wsb1, Ythdc1, Ywhag, Zfand2b, Zfc3h1, Zfp276, Zfp692, Zxda

Gene set: testosterone_mouse_stria terminalis/preoptic area_GSE49986_ligand:283
Study: GSE49986
